GSE184892 6 V 5 TREHALOSE HUMAN
Homo sapiens, Enrichr library RummaGEO DrugPerturbations 2025

Study: GSE184892
Set type: genes differentially expressed after treatment with a drug or compound
Resource: https://rummageo.com/

Up-regulated or higher (1330):
CCND1, DDAH2, FOXC2, NCEH1, GBA1, MTCL1, CORO2B, YBX1, COTL1, RTL8C, GNPDA1, VEZF1, ABCC4, NEFM, RASA3, DYRK3, PRRX2, PCYT2, NOMO1, HMGXB3, RALA, CBX6, SYNC, TSPYL5, PODXL,
RHBDF1, MAPK8IP1, SATB2, CD320, CERS1, CRACD, AOX1, SLC39A13, DIP2C, PLOD1, TCEAL7, SPTBN1, PCDHGB7, PDE4A, CELF2, APBA1, RIN3, RGS3, TGFB1I1, PIP4K2B, DKK1, DPYSL2, GNS, TBCEL, KHDRBS3,
CD81, ZDHHC1, GAS6, PXDC1, ANKRD28, RABEP1, SYNJ2, ADCY9, ARMCX4, CARM1, COL6A3, LOXL3, SELENOM, FOSB, SNF8, SLC43A3, EPDR1, CTSZ, DCLK2, TIMP3, SCARB2, LHX2, RCN1, KDR, PLD3,
PKD1, EEIG1, KLF2, HIP1, FGFR1, ITM2C, TCF12, HSD17B14, IRAK1, MICA, MACROD1, FMN2, TMEM98, GAL3ST4, POPDC3, MRAS, CCN2, CALHM5, SLC9A8, CDC50A, PCOLCE, LMNB2, SLC4A4, UGDH, AEN,
PTX3, TUSC3, CFH, STMN1, HS3ST5, PDGFC, UBASH3B, ATF3, PCDHGA11, SPATA18, KLHL22, SURF4, TXNDC5, GPRC5A, AGPAT1, RFTN1, MSANTD3, STARD8, SLC35B4, TCTA, CIZ1, IRF4, PRKD2, IQSEC1, CTTN,
APLP1, SLC17A9, JUND, PLK3, SLC4A2, ARF4, GGA2, SYDE1, ANXA6, TMEM255B, PTTG1IP, PDPR, NFIL3, FMNL3, ADRA1D, SHISA4, KDELR3, TMEFF2, TMEM47, FTH1, HS1BP3, ELFN1, FARP1, STEAP3, SPRY2,
HSD3B7, ALDH3B1, EDA2R, RASSF8, LRP12, NF2, PHC1, SEMA5A, PPIB, S100A4, CAVIN1, EPHX1, WWTR1, PNMA1, SALL1, TBX15, SERPINH1, MAGED2, IER3, MYO10, KLC1, PTPRS, GFPT2, TRIM8, GSTM3,
TMX4, CNIH3, RRAGC, E2F7, SAMD14, SPART, PCDHGA4, DSEL, NUCB1, LRRC15, TRNP1, PIP5K1C, PAPSS2, NDN, MEF2D, WEE1, TMEM184B, LRP5, C11orf96, LAMC1, SLC6A17, VASN, GRID1, PACS2, PPFIBP1,
NUDT16, LMBR1, DAD1, SDC3, HLCS, ZNF106, FAT3, FKBP9, GLIS3, MMP16, ITSN1, NCR3LG1, BACE1, UST, ZCCHC14, COPG1, LHFPL6, ARNT2, PEG10, KCNC4, ZFHX4, POFUT2, HPS3, ACD, PELI2,
CKAP4, SPINDOC, RCN3, GRIA3, UCHL1, PLXNA3, SULF1, SSH1, ETF1, SFTPA2, NTNG2, SH3GL2, GALNT5, PPP1R15A, MAGEH1, BAX, RYBP, MYCBP2, TCEAL6, RAB3IL1, AKT1, ZMAT3, CCDC102B, LAMA4, AP1S2,
DLC1, PEAK1, FLCN, EHD2, AEBP1, SLC5A3, GPR85, ITGB1, PLXND1, SESN2, ITPRIP, FLNA, ZDHHC2, ZNF536, MANBA, CYGB, NIPA1, COPZ2, OSBPL3, RRBP1, EPS8, GPC1, ELOVL5, NTN1, RARA,
SPON2, MAP3K3, CARS2, SYPL2, SORBS3, IER5L, VPS11, TRIP6, HSP90B1, MXRA5, NNMT, EFEMP2, RGMB, SLC25A21, SLC38A6, GSTM4, CC2D1B, DZIP1L, CEND1, LAMB1, THY1, HSPB6, ADAMTS1, BOD1, CDR2,
FNDC3B, ITPRIPL2, TBX5, CLTA, ZBTB2, CYSTM1, HOMER2, SMAD7, IDUA, CTSK, INF2, NFKBIA, HTRA2, SYT12, ABCD1, TIPARP, CTSB, SAMD4A, FBXL14, ATP8B2, HOXA13, SPRED2, SQSTM1, ADAMTS5, SNX8,
KIF3C, LRRN4CL, FADS2, CREB3L4, SLC9D1, G6PC3, KLF6, TSC22D1, FAM168A, CPQ, CEP41, SH3RF3, P4HA3, HOXA11, CSF1, TRHDE, ADM, TUB, GDF5, APIP, HIBADH, GNAS, DENND4B, IRF2BPL, VPS35L,
GAS1, GLMP, SH3BP4, RORB, RAI14, AKT3, DZIP1, NHEJ1, TENM3, URM1, PRRX1, PXMP2, ACO1, DTX3, RASGRF2, ZFTA, ITGA10, IGF2R, GPX8, SLC39A14, TUBGCP2, CERS2, ARHGAP21, LIFR, STK32C,
SYNE1, PCDH18, GRB10, IL6ST, CHCHD3, SEMA3A, SZRD1, ANGPT2, TXNRD2, SNX30, ARAP1, FOXM1, TNRC6C, PPP1R18, PHTF1, RCBTB1, PYGO1, JUN, CPED1, ID3, SCN1B, SOX12, TEAD1, BCAR1, B4GALT5,
SELENON, NALF1, SCCPDH, TP53BP1, SMARCD3, ADRA2C, VAT1, ZFHX3, PLCB1, PRSS35, BAG2, ATXN2, HMOX1, RAB5C, ETV1, SMIM29, PRKCSH, BMERB1, KDM5D, FKBP7, SEC61A1, GDF11, TRIO, POTEF, CLIP3,
BLTP3B, MBOAT7, CYLD, ALX1, TRIM3, PRKCA, TCIM, CNTLN, PCOLCE2, ANK1, UTRN, DOK7, CRIM1, IFT52, P4HA2, CHRM2, OAF, DUSP3, ART5, B3GNT9, PDGFRL, RAPGEF1, PIP4K2A, DAAM2, CYP27A1,
CUL4A, ARHGDIA, SSBP4, CORO1C, RNF115, F2R, LZTS2, NHERF2, LIMK1, CADM1, CD99L2, CEP250, NID2, FOSL1, CUTA, VPS18, MMP14, RBFOX2, GRINA, ARHGEF6, NEK9, ADCY8, DNM1, TRAF4, PLA2G15,
CLMP, RBMS3, SHANK1, HEXB, TRO, FIBIN, CD276, TRIOBP, TNFRSF12A, AMPD2, GAA, PHACTR2, FAM114A1, TRAM2, MMP17, DYNC2H1, NRN1, RHOQ, HTRA1, ARMH4, TANGO2, IFT38, MTHFD1L, NEFL, MGARP,
ENPP2, ARMCX3, FZD2, ATN1, FTL, ZNF326, TCP11L1, P3H1, SEZ6L2, PABPC4, RAB3B, SCN8A, TRPV2, COPRS, KIF13A, COL23A1, TACC1, BGN, EMILIN1, HIGD2A, RBM24, SLC4A8, ID2, PLAUR, EMILIN2,
TAGLN, NFIX, AXL, FLNC, EPB41L2, AFAP1, TNS1, MAP1LC3B, ASAP1, GJD3, ITGB5, MAP4K4, COL13A1, DCN, PCDHGA5, ZDHHC8, TIMP2, CDIPT, FBN1, GALM, NCS1, CDK2AP1, NR0B1, LOXL4, RAB11FIP5,
SH2B3, ECI2, SYT14, VEGFB, P3H3, BEST1, CREB3L2, GBE1, C19orf12, CPEB1, HS3ST2, DHDDS, DENND1A, YWHAH, SHOX2, MAFG, PRDM5, AURKAIP1, UGGT2, DRP2, LYNX1, COL6A1, HOXA10, CIC, GREM2,
ST3GAL4, LNX1, CNPY3, NAGLU, COLGALT1, AIFM2, C12orf75, ORAI2, WTIP, ATP2A2, DAB2, CMTM3, NRP2, QPCTL, MYLK, HABP4, NCAM1, GNA12, TCEA2, THBS1, LPIN1, TNS2, EGR1, CEMIP2, CREBL2,
FKBP1A, ZNF358, FGFRL1, CALR, ZFAND5, SLFN11, RUNX1T1, RAB34, HPS1, AKR1B1, ROCK2, ODAD2, VPS26C, SLC25A4, ZCCHC24, MPRIP, TMX3, PHYH, GPAT4, PLXNC1, PPP3CA, CCDC149, ASPH, REV3L, SOX11,
ANO6, ABCA2, PLOD3, NAGA, AP2A2, FAM50B, COPA, DYNC1H1, RPP25, PRSS23, MAN2B2, WIPF1, STT3A, NPC1, KIRREL1, MAPKAPK2, LPAR1, AP2M1, DDIT3, KANK2, CPXM2, C11orf24, HIC1, SAMD4B, SEPTIN2,
PLIN2, VCL, TAX1BP3, INSIG1, FOCAD, LDHB, USP9Y, RNF112, TPM2, TADA3, DNPEP, MYOF, NYAP1, CSMD2, PGAP6, ANKRD10, UCP2, IFFO1, TMEM132D, DCHS1, LRRC8A, TBC1D16, APBA2, PLEKHO1, BCAR3,
KDSR, AMDHD2, PLXNB2, CDPF1, POGLUT3, OPCML, SCIN, LMNA, CD164, SLIT3, TNNC1, CACHD1, ADAM23, CD109, KIF17, MAGED1, PMAIP1, POMGNT1, TTC28, PREX1, BNC2, UAP1L1, KLHL15, LAYN, TBC1D8,
SOAT2, IRS1, NEXN, DOCK10, EGFL7, ATP8B1, ABL2, DENND3, DNASE2, MTCL2, PKIG, CLEC14A, F8A1, COX7A1, CLCN6, SNRPN, PAQR5, PCDHGB4, BHMT2, KIAA1549, NDNF, SLC22A17, MAFF, GOLIM4, ZNF318,
STX4, CD151, FSTL1, EEIG2, AHR, MMP12, LOXL2, PBX3, MRPS6, HAND2, KBTBD2, ARHGAP17, ARHGAP9, XPC, STK32B, RTL8B, MKX, TPM4, ADAMTSL1, ZC3H7B, WDR81, MTR, GLRB, VIM, SYNE3,
PLEKHB2, GPX7, FAM50A, C1orf216, SOAT1, TNFRSF10C, COPS8, PAPPA, NTN4, HUNK, PDZK1, ANGPTL2, DPP7, ADISSP, BTBD1, CD63, RHOBTB2, SLC35B2, FBLN1, MDM2, STON1, SGCE, RAB23, RGS2, PEA15,
GMNN, SLC17A5, CHRM3, ANXA5, CHKA, TWIST2, CSGALNACT2, DUSP12, CALU, NR1D2, DCC, TSPAN4, TBX3, CGNL1, LRP1B, DDR2, IGFBP4, DCLK1, CAV1, CHPT1, ENPP4, EXOC7, GPER1, MOSMO, TGOLN2,
ATP2B1, SUSD1, CYBRD1, MOGAT2, TNRC18, ALPK2, SLC16A4, GALNT10, GSTM1, CALHM2, REPIN1, NRP1, SCAF1, EPAS1, NUMBL, AADAT, EVA1B, CNNM1, CLIP2, ZNF697, B4GALNT1, NPC2, PDIA3, C11orf68, ZNF521,
MFGE8, JDP2, CPPED1, FNDC3A, MAP1B, BMF, SUMO2, AKAP12, PITRM1, GANAB, DPP4, TGFB2, EML1, TMEM200A, CUL7, AIDA, LRRC32, VAMP1, FKBP10, BEX4, TIMP1, NIBAN1, IDH3G, SERPINE2, GRAMD1B,
PRKG2, DKK3, MEF2C, RERE, GLIS2, ZBTB10, TMEM158, KMT2A, TYMS, NECTIN3, LRFN4, NPTX1, ILK, BTN2A1, TRIM55, PDZRN3, GET3, MTCL3, BSG, SLC14A1, SPHK1, ARHGAP35, TBC1D19, IGF2BP3, DNAJC13,
MRPS24, DENND5A, AP2B1, ITFG1, FPGS, SNX9, TWSG1, BICC1, ANKRD34A, CDH11, DACT3, DGKI, SLC6A6, TBC1D5, PLCB4, TWIST1, MSANTD4, MMP2, TOX2, DNAJC10, LOC102724560, GLT8D2, OLFML3, TESK1, DPY19L1,
APBB1, TMPRSS4, ARMC9, SETDB2, DTNA, RALY, FUT4, MORN4, PAQR8, FERMT2, SSTR1, ARMCX2, COLEC12, CLDN11, RAB15, DOK5, SLC9B2, BPGM, FRAS1, FAM180A, RASA4, ENG, RBPJ, ZEB1, GIT1,
PRMT2, ISCU, PXK, MTSS2, MPV17, SOCS1, TMEM132B, MRC2, CDC42EP3, PRKCE, KITLG, ANK2, GSTM5, FBLN5, FBLN2, SCRN1, AK5, PCGF2, PID1, ZBTB47, TNS3, BASP1, TSPAN13, RECK, ITPR3,
SRGAP1, EHD3, HEXA, CYB5D2, VCAN, LURAP1L, RBPMS, SLC35G2, HMGA1, CAMK1, ORAI3, TENT5C, APCDD1L, MBTPS2, SLIT2, MCL1, ARHGEF17, ARMCX1, TTL, PIEZO1, QSOX1, GOLM2, TACR1, SMIM10, SPOCK1,
CHPF2, AKR1C1, SLC38A12, IL7R, MICOS10-NBL1, MYDGF, SFXN3, SDF4, CHPF, DUSP5, PKN1, FOXF2, IKBIP, TMED4, SDHA, MGAT4B, AP1M1, RETREG2, FN1, LARGE1, TLN2, TBX18, NIPAL3, NAV2, MICAL2,
CACNA2D1, LMAN1, TXNRD1, CHST14, GLMN, MYL6B, SAMD5, RAB29, LAMA1, ACSS2, USP11, MYO9B, CDR2L, BCAT1, FKRP, METAP1, CD302, CSPG4, DRAM1, NF1, CRTAP, DMWD, ATP6V0E2, PRICKLE2, PITPNM1,
SLC39A1, SNX17, PDIA4, ISYNA1, SEC31A, PNMA6A, SPHK2, MVP, CFL2, PRTFDC1, SMYD3, SDK1, FRMD6, EPB41L1, SMAD9, PARK7, TTYH3, SH3KBP1, GLIPR1, C8orf33, ADH5, FLII, HS3ST3B1, KCNJ2, WFS1,
MEGF6, PELI3, SLC12A7, SARM1, FABP3, GNG11, ARHGEF40, LARP6, CCN3, ITGA5, SNAI3, ERGIC1, LY6E, SOCS5, ADGRA2, TRAK2, CTBP1, TCF25, NDUFAF3, ITGA4, SOD3, PSD3, WASF3, HCFC1R1, LTBP3,
SEPTIN11, ESYT1, STXBP1, RAB11FIP3, SEC23A, B3GAT3, SH3PXD2B, ARL2, PRKG1, B3GLCT, BIN1, ZSCAN18, CAPZB, UTY, DDX3Y, EIF2AK4, ZEB2, LRP3, ACVRL1, ADPRHL1, SIK3, KDELR1, TUBA1A, MAP1S, CLCN7,
RHOA, HMCN1, VWCE, MIA3, TENT5A, CCDC90B, STMN2, FUT8, CYP2U1, XIRP1, LMO7, WIF1, TCF7, MMP24OS, CAPN5, MAN2A2, SMPD1, PLBD2, EDEM1, SMAD6, LATS2, CD44, SPOCD1, CCDC106, NEK6,
CACNA1C, SLC2A10, DCBLD1, WIPI1, PCDH9, TMEM150A, DNAJC8, MAST2, TBC1D17, JCAD, CXXC1, AP5Z1, SF3B2, MXRA7, PENK, MUSK, PRAF2, GFPT1, GLT8D1, DPP9, PXDN, MAPK9, NXPE3, SCARA3, MRGPRF,
WASHC2C, TGFBR3, KCNAB2, FNIP1, HDLBP, ZBTB4, FBXL7, SLC2A13, NAT14, ACLY, COL14A1, ABCC10, IQCE, MAN1B1, SLC16A2, PAMR1, ESM1, ARMCX6, NOMO2, BDKRB1, XYLT1, ZFP36L1, OLFML2B, XYLB, KCNQ5,
CLU, USF2, AFF4, ARHGAP22, FAM120A, ARFGAP1, FOXF1, TNFAIP3, GALNTL6, B3GALT5, GIT2, ENO2, PGRMC1, PGM2L1, ANPEP, OTUD7B, SERTAD2, FZD7, ADORA2A, C1D, ANKRD44, ECE1, UBFD1, KCNMA1, IGF2BP1,
ALDH1L2, ZBTB20, DNAAF3, DENND5B, PPP1R14B, TMEM263, JMJD6, KCNS3, PCDHGC3, ABHD2, DOK6, CANX, ETS1, VOPP1, CCDC85B, SIPA1, APP, SGCB, PHLDB1, CXCL12, CDK4, ARL4C, ABL1, FAM167B, POSTN,
ABHD4, DGLUCY, TK1, CDH13, MMP3, PGPEP1, LLGL1, TMED1, RTN4, HAUS7, FGF13, DUSP10, SND1, GDF15, C14orf132, WNT5B, MPC2, PALM2AKAP2, SCUBE3, FOXQ1, TMEM119, ENTREP3, POLR3C, PTPRM, NQO1,
CACNA1A, ARHGAP18, NRM, TRMT9B, PARD3B, PIGT, TBC1D1, THRA, SACS, GLG1, PTPRN, PTN, BBC3, MGST3, WDR6, DCTN1, FRMD4A, AMIGO2, IL11, FUCA2, WWC2, AP3D1, SLC43A1, RENBP, SLC2A6,
GNG2, CRAT, KCNE4, FHIP2A, B4GAT1, HPCAL1, TLN1, INPPL1, PDGFRA, ANKRD40, ACTR1B, PDIA6, FTCD, C3orf18, FAM20C, NT5C3B, SEC24D, NPDC1, GSTM2, PLPP7, CSRNP1, PBXIP1, ARHGEF10, POMT2, TCAF1,
RAB32, ACTG1, MEGF8, GLB1, JAM3, CPT1A, UXS1, LAMP2, GREM1, PARVA, DPEP3, RPS4Y1, MYADM, MECP2, ST3GAL1, PRKAR1A, PSEN2, TNFRSF11B, GNB1, CYB5R3, ADD1, EXT1, CALM3, TRIB1, PDE5A,
GLIS1, SHISAL1, CDC42BPA, ATP6V1C1, SEPTIN6

Down-regulated or lower (582):
ABCA5, ABHD17C, ACAD8, ACE2, ACVR1B, AFAP1L2, AFDN, AK4, AKR1B10, ALDH3B2, ALDH9A1, ALOX15, ALS2CL, ANKRD22, ANKS1A, ANO1, ANXA8L1, AP1G2, ARHGAP32, ARHGAP40, ARHGEF35, ARHGEF4, ARHGEF5, ARRB1, ARSF,
ASCL2, ASPG, ATP11B, ATP13A4, ATP2C2, ATXN3, BAG3, BARX2, BCAS1, BCO2, BDH1, BMAL2, BOK, BST2, BTBD16, BTN3A3, BUB1B-PAK6, C1orf116, C22orf23, C3, C6orf132, C6orf62, CA12, CALM1, CAMSAP3,
CARD10, CARD14, CARD18, CARD6, CASTOR1, CCDC120, CCDC85C, CCDC88C, CCN6, CD164L2, CD24, CD2AP, CDA, CDC42SE1, CDC50B, CDK5R1, CEACAM19, CEBPD, CELSR1, CENPU, CERS4, CFLAR, CHAC2, CHD7, CHEK2,
CIDEB, CISH, CLDN1, CLDN16, CLDN4, CLIC3, CMIP, CNBP, CNTN1, COL17A1, COL4A5, COL4A6, COMTD1, CORO2A, COX19, CPA4, CPTP, CRABP2, CRCT1, CREG1, CRISP3, CRYBG1, CRYBG2, CTNNBIP1, CTSC,
CWH43, CXADR, CXCL17, CXCR1, CYB561, CYB5R1, CYP2C18, CYP2R1, CYP4B1, CYTH1, DAAM1, DBI, DCAF12, DDR1, DDX60, DEF6, DENND1C, DENND2C, DHRS1, DHRS11, DHRS3, DHX32, DIS3, DNAJB1, DNAJB6,
DNAJC5, DOCK6, DOCK9, DSPP, DUOX1, DUOXA1, DUSP13A, DUSP16, DUSP22, EEF1A1, EEF1B2, EFNB1, EFNB2, EIF3M, ELL2, EMB, EPHB4, EPS8L2, ERC2, ERCC6, EZR, F11R, F3, FA2H, FAAH2,
FABP5, FAM110C, FAM135A, FAM25G, FAM89A, FAT2, FAU, FBXO3, FBXO45, FBXO46, FBXO9, FCHSD1, FERMT1, FGD3, FGFR3, FHDC1, FLRT3, FNTA, FOXC1, FRMD4B, FRMD8, FUBP1, FUT2, FZR1, GALNT1,
GBP2, GFOD1, GFOD2, GGH, GJB3, GJB5, GLO1, GLRX, GNAL, GPR155, GPR15LG, GPR37, GRAMD1C, GRB7, GRHL2, GSTA4, GSTP1, GUCY1A1, GUCY2C, H2BC4, H3-3B, HCAR2, HCAR3, HDAC4, HDHD3,
HEBP2, HERC6, HES2, HIBCH, HINT3, HOOK1, HOXB3, HRNR, HSPA4L, HSPB8, IFIH1, IL17RE, IL1R2, IL36G, IL36RN, IRF7, IRX2, IRX4, ITGB8, ITM2B, ITPKC, ITSN2, IVL, JPT1, KCNK6,
KCTD15, KCTD21, KDF1, KDM5B, KIAA1671, KIF13B, KLF5, KLF8, KLHDC8B, KLK10, KLK13, KLK6, KLK8, KLK9, KRT12, KRT74, KRT80, LAD1, LCE3A, LCE3D, LCE3E, LCE4A, LDAF1, LLGL2, LMTK3,
LOC102724023, LPAR5, LRRC1, LRRC8B, LSR, LTB4R2, LY6D, LYPLA1, MAB21L3, MANSC1, MAP3K1, MAP3K8, MAPK8IP2, MARCO, MARK2, MARVELD2, MARVELD3, MAST4, MCTP2, MCU, MKNK2, MLXIP, MMACHC, MMP9, MREG,
MRPL15, MRPL23, MSRB1, MT1X, MTSS1, MTX2, MUC15, MUC20, MX1, MYC, MYCL, MYO5B, MYORG, MYRF, MYRFL, N4BP1, NAA20, NBEAL2, NCK1, NDE1, NDFIP2, NECTIN1, NECTIN4, NELL2, NFE2L3,
NFIA, NFIB, NHERF1, NHSL1, NHSL3, NLRP2, NLRX1, NMU, NOD1, NOD2, NOTCH1, NRBF2, NT5C3A, NUDT19, OAS1, OAS2, OAS3, OCIAD2, OFD1, OLAH, OTX1, PABPC1, PARD6B, PARP12, PATJ,
PCSK1N, PCSK7, PCSK9, PDGFB, PDLIM1, PDLIM5, PDPN, PELI1, PERP, PEX13, PEX3, PGLYRP2, PGM2, PHEX, PHLDB3, PHLPP1, PIGU, PIK3C2G, PITPNM3, PLCXD1, PLEKHF2, PLEKHG6, PLEKHN1, PLXNB1, PMM2,
PMP22, PNLIPRP3, PNN, POLR3G, PON3, POTEC, PPA1, PPCS, PPIF, PPP1CB, PPP1R13L, PPP2R2A, PRAG1, PRKCD, PRKCSH, PRKCZ, PROM2, PRPS2, PRRG4, PRSS3, PRSS8, PSD4, PSORS1C1, PSTPIP2, PTBP3,
PTGFRN, PTK6, PTPN2, PTPRE, PTPRF, PYCARD, R3HDM4, RAB11A, RAB11FIP1, RAB25, RAB27B, RAB38, RAB3D, RAB3IP, RAB5IF, RAB9A, RAET1E, RAET1L, RASAL1, RASSF7, RBAK-RBAKDN, RBM47, RDH13, REEP6, RELCH,
RETREG3, REXO2, RGS12, RHOD, RHOV, RLIG1, RNASE7, RNF225, RPL10A, RPL14, RPL15, RPL18A, RPL22, RPL23A, RPL27A, RPL29, RPL3, RPL32, RPL35A, RPL37A, RPL38, RPL4, RPL7A, RPL8, RPLP0,
RPS12, RPS13, RPS25, RPS26, RPS3, RPS4X, RPS6, RPS6KA1, RPS8, RTKN, RUNDC3A, S100A14, SACK1C, SACK1F, SACK1G, SACK1H, SCAND3, SCEL, SCNN1A, SCNN1B, SCO2, SDCBP2, SDK2, SEC14L2, SELENOW,
SEMA3F, SEPTIN8, SERPINB11, SERPINB7, SGMS1, SH2D3A, SH3BP1, SH3GLB2, SHISA6, SHROOM2, SHTN1, SINHCAF, SKIC8, SLC15A1, SLC20A2, SLC22A23, SLC28A3, SLC34A1, SLC35F2, SLC43A2, SLC44A3, SLC5A1, SLURP1, SMPDL3A, SOWAHB,
SOWAHC, SOX2, SP5, SPINT1, SPINT2, SPNS3, SPRR5, SREK1IP1, SRRM3, ST14, ST6GALNAC2, STAP2, STARD5, STK24, STK38L, STN1, STON2, STRN, STX19, STXBP2, SUSD6, SYNE2, SYNGR2, TACSTD2, TANK,
TBC1D10A, TDP2, TFAP2A, TGFA, TGM1, TGM5, TIAM1, TJP1, TJP2, TLE3, TMCC1, TMCC3, TMEM102, TMEM134, TMEM139, TMEM154, TMEM184A, TMEM45B, TMEM51, TMEM54, TMEM79, TMOD3, TMPRSS11A, TMPRSS11D, TMPRSS11E,
TMPRSS11F, TMPRSS13, TNFAIP8, TNIP1, TNNI2, TOM1L2, TOP6BL, TP53AIP1, TPD52, TPD52L1, TRAFD1, TREX2, TRIM14, TRIM16, TRIM62, TRIM7, TSPAN14, TSTD1, TTC19, TTC39A, TUT7, UBAP1, UBE2G1, UCHL3, UCHL5,
UNC13D, UNC93A, USP15, VANGL1, VAPA, VDR, VILL, VPS13A, VPS4B, VTA1, WDFY2, WNT7B, WWC1, YOD1, ZBTB7B, ZC3HAV1, ZDHHC13, ZFAND6, ZNF165, ZNF185, ZNF274, ZNF385A, ZNF431, ZNF493, ZNF561,
ZNF562, ZNF662, ZNF706, ZNF710, ZNF782, ZNF91, ZUP1
